Genes Down-Regulated In HD Grade 1 Markers In Human Caudate Nucleus (HG-U133B) GSE3790
Mus musculus, Enrichr library HDSigDB Mouse 2021

Study: GSE3790
Set type: gene signatures collected for Huntington's disease research
Resource: https://www.hdinhd.org/

Genes (124):
- Adcy5 (adenylate cyclase 5)
- Aff3 (AF4/FMR2 family, member 3)
- Akap5 (A kinase anchor protein 5)
- Arhgap20 (Rho GTPase activating protein 20)
- Arl5a (ADP-ribosylation factor-like 5A)
- Arl6 (ADP-ribosylation factor-like 6)
- Arpc5l (actin related protein 2/3 complex, subunit 5-like)
- B3glct (beta-3-glucosyltransferase)
- B3gnt2 (UDP-GlcNAc:betaGal beta-1,3-N-acetylglucosaminyltransferase 2)
- Bcl11b (B cell leukemia/lymphoma 11B)
- Brwd1 (bromodomain and WD repeat domain containing 1)
- C1qtnf4 (C1q and tumor necrosis factor related protein 4)
- Cacna1e (calcium channel, voltage-dependent, R type, alpha 1E subunit)
- Cacnb4 (calcium channel, voltage-dependent, beta 4 subunit)
- Caln1 (calneuron 1)
- Camk1d (calcium/calmodulin-dependent protein kinase ID)
- Camk4 (calcium/calmodulin-dependent protein kinase IV)
- Carnmt1 (carnosine N-methyltransferase 1)
- Ccdc34 (coiled-coil domain containing 34)
- Cnksr2 (connector enhancer of kinase suppressor of Ras 2)
- Cntnap3 (contactin associated protein-like 3)
- Cplx1 (complexin 1)
- Cplx2 (complexin 2)
- Cracdl (capping protein inhibiting regulator of actin like)
- Ctxn1 (cortexin 1)
- Dach1 (dachshund family transcription factor 1)
- Dgkh (diacylglycerol kinase, eta)
- Dlx6 (distal-less homeobox 6)
- Dok6 (docking protein 6)
- Dpp6 (dipeptidylpeptidase 6)
- Egr1 (early growth response 1)
- Eif4e3 (eukaryotic translation initiation factor 4E member 3)
- Elmod1 (ELMO/CED-12 domain containing 1)
- Epha7 (Eph receptor A7)
- Ephx4 (epoxide hydrolase 4)
- Erich3 (glutamate rich 3)
- Fam171b (family with sequence similarity 171, member B)
- Far2 (fatty acyl CoA reductase 2)
- Fbxl16 (F-box and leucine-rich repeat protein 16)
- Fgf14 (fibroblast growth factor 14)
- Foxp1 (forkhead box P1)
- Foxp2 (forkhead box P2)
- Gabra4 (gamma-aminobutyric acid type A receptor subunit alpha 4)
- Gabrb2 (gamma-aminobutyric acid type A receptor subunit beta 2)
- Gabrb3 (GABRB3, gamma-aminobutyric acid type A receptor subunit beta 3)
- Gpr155 (G protein-coupled receptor 155)
- Gpr158 (G protein-coupled receptor 158)
- Gpr27 (G protein-coupled receptor 27)
- Gria3 (glutamate receptor, ionotropic, AMPA3 (alpha 3))
- Grin2a (glutamate receptor, ionotropic, NMDA2A (epsilon 1))
- Gucy1a1 (guanylate cyclase 1, soluble, alpha 1)
- Hs6st2 (heparan sulfate 6-O-sulfotransferase 2)
- Inpp4a (inositol polyphosphate-4-phosphatase, type I)
- Itfg1 (integrin alpha FG-GAP repeat containing 1)
- Jph3 (junctophilin 3)
- Jph4 (junctophilin 4)
- Kcna1 (potassium voltage-gated channel, shaker-related subfamily, member 1)
- Kcnip2 (Kv channel-interacting protein 2)
- Kcnq5 (potassium voltage-gated channel, subfamily Q, member 5)
- Kctd1 (potassium channel tetramerisation domain containing 1)
- Kif5a (kinesin family member 5A)
- Kifc2 (kinesin family member C2)
- Klhl13 (kelch-like 13)
- Krt222 (keratin 222)
- Lnx1 (ligand of numb-protein X 1)
- Lratd1 (LRAT domain containing 1)
- Lrrc7 (leucine rich repeat containing 7)
- Lrrn1 (leucine rich repeat protein 1, neuronal)
- Lrrtm1 (leucine rich repeat transmembrane neuronal 1)
- Macrod2 (mono-ADP ribosylhydrolase 2)
- Mal2 (mal, T cell differentiation protein 2)
- Mettl9 (methyltransferase like 9)
- Mpc2 (mitochondrial pyruvate carrier 2)
- Myo5a (myosin VA)
- Mzt1 (mitotic spindle organizing protein 1)
- Nbea (neurobeachin)
- Nceh1 (neutral cholesterol ester hydrolase 1)
- Nedd4l (neural precursor cell expressed, developmentally down-regulated gene 4-like)
- Negr1 (neuronal growth regulator 1)
- Neto2 (neuropilin (NRP) and tolloid (TLL)-like 2)
- Ngef (neuronal guanine nucleotide exchange factor)
- Onecut2 (one cut domain, family member 2)
- Osbpl8 (oxysterol binding protein-like 8)
- Pcdh20 (protocadherin 20)
- Pcp4l1 (Purkinje cell protein 4-like 1)
- Pdp1 (pyruvate dehydrogenase phosphatase catalytic subunit 1)
- Pitpnm3 (PITPNM family member 3)
- Pkia (protein kinase inhibitor, alpha)
- Pmepa1 (prostate transmembrane protein, androgen induced 1)
- Ppp1r1a (protein phosphatase 1, regulatory inhibitor subunit 1A)
- Ppp1r1b (protein phosphatase 1, regulatory inhibitor subunit 1B)
- Ppp4r4 (protein phosphatase 4, regulatory subunit 4)
- Prkag2 (protein kinase, AMP-activated, gamma 2 non-catalytic subunit)
- Prkcb (protein kinase C, beta)
- Ptpn5 (protein tyrosine phosphatase, non-receptor type 5)
- Rasd2 (RASD family, member 2)
- Rbfox1 (RNA binding protein, fox-1 homolog (C. elegans) 1)
- Rbfox3 (RNA binding protein, fox-1 homolog (C. elegans) 3)
- Reps2 (RALBP1 associated Eps domain containing protein 2)
- Rerg (RAS-like, estrogen-regulated, growth-inhibitor)
- Rgs7bp (regulator of G-protein signalling 7 binding protein)
- Rgs8 (regulator of G-protein signaling 8)
- Robo2 (roundabout guidance receptor 2)
- Scn2a (sodium channel, voltage-gated, type II, alpha)
- Scn2b (sodium channel, voltage-gated, type II, beta)
- Scn4b (sodium channel, type IV, beta)
- Scoc (short coiled-coil protein)
- Sh3rf2 (SH3 domain containing ring finger 2)
- Slc32a1 (solute carrier family 32 (GABA vesicular transporter), member 1)
- Slc35d3 (solute carrier family 35, member D3)
- Slc35f3 (solute carrier family 35, member F3)
- Sorbs2 (sorbin and SH3 domain containing 2)
- Sowaha (sosondowah ankyrin repeat domain family member A)
- St8sia3 (ST8 alpha-N-acetyl-neuraminide alpha-2,8-sialyltransferase 3)
- Strip2 (striatin interacting protein 2)
- Stxbp5l (syntaxin binding protein 5-like)
- Sub1 (SUB1 homolog, transcriptional regulator)
- Syndig1l (synapse differentiation inducing 1 like)
- Sytl5 (synaptotagmin-like 5)
- Tespa1 (thymocyte expressed, positive selection associated 1)
- Tmem200b (transmembrane protein 200B)
- Unc80 (unc-80, NALCN activator)
- Vat1l (vesicle amine transport protein 1 like)
- Ypel1 (yippee like 1)
